Organism: Homo sapiens
Source: Harmonizome dataset Carcinogenome Chemical Perturbation Carcinogenicity Signatures
Set type: small molecule perturbation
Association: gene-small molecule perturbation associations by differential expression of gene following small molecule perturbation
Measurement: gene expression by L1000 assay

Increased expression (24):
MAP7, KIFBP, ANO1, TXNRD1, USP6NL, GPER1, CSK, P4HTM, HERC6, ABHD4, CXCL2, NUDT9, HMOX1, CIAO3, PLSCR3, DIPK1A, TIAM1, KEAP1, UGDH, ABCB6, ADGRE5, TBC1D9B, MYC, CNRIP1

Decreased expression (8):
- OXA1L (OXA1L mitochondrial inner membrane insertase)
- CCNB2 (cyclin B2)
- CDC20 (cell division cycle 20)
- ITFG1 (integrin alpha FG-GAP repeat containing 1)
- PPP2R3C (protein phosphatase 2 regulatory subunit B''gamma)
- TXNDC9 (thioredoxin domain containing 9)
- LOC124907782 (dual specificity protein phosphatase 22)
- TAC3 (tachykinin precursor 3)

Gene set: CRCGN014_HEPG2_3H:M22
ditiocarb-sodium-trihydrate 39.8 um perturbation at 3 h in HEPG2 (Carcinogenome)
